# LJP009 HCC515 24H-CGP-60474-0.37

Organism: Homo sapiens
Source: Enrichr library LINCS L1000 Chem Pert
Set type: genes differentially expressed after treatment with a drug or compound
Resource: https://clue.io/

Up-regulated or higher (123):
- AOC1 (amine oxidase copper containing 1)
- PLSCR1 (phospholipid scramblase 1)
- CXCL10 (C-X-C motif chemokine ligand 10)
- MAFB (MAF bZIP transcription factor B)
- CKAP4 (cytoskeleton associated protein 4)
- CYP2E1 (cytochrome P450 family 2 subfamily E member 1)
- NOTCH3 (notch receptor 3)
- IL1R1 (interleukin 1 receptor type 1)
- FOS (Fos proto-oncogene, AP-1 transcription factor subunit)
- HDGFL3 (HDGF like 3)
- APLP2 (amyloid beta precursor like protein 2)
- ID4 (inhibitor of DNA binding 4)
- TGFBI (transforming growth factor beta induced)
- GLIPR1 (GLI pathogenesis related 1)
- GBP1 (guanylate binding protein 1)
- ENO2 (enolase 2)
- ENPEP (glutamyl aminopeptidase)
- TIMP3 (TIMP metallopeptidase inhibitor 3)
- S100A10 (S100 calcium binding protein A10)
- CENPE (centromere protein E)
- PDE8B (phosphodiesterase 8B)
- PRKCB (protein kinase C beta)
- LEF1 (lymphoid enhancer binding factor 1)
- MAP4K4 (mitogen-activated protein kinase kinase kinase kinase 4)
- NR4A2 (nuclear receptor subfamily 4 group A member 2)
- ADH1B (alcohol dehydrogenase 1B (class I), beta polypeptide)
- MSX1 (msh homeobox 1)
- PCDH9 (protocadherin 9)
- MUC1 (mucin 1, cell surface associated)
- DMAC2L (distal membrane arm assembly component 2 like)
- IFITM1 (interferon induced transmembrane protein 1)
- FGF13 (fibroblast growth factor 13)
- LEPROT (leptin receptor overlapping transcript)
- GPNMB (glycoprotein nmb)
- DHRS2 (dehydrogenase/reductase 2)
- IFI44L (interferon induced protein 44 like)
- SELENOP (selenoprotein P)
- PERP (p53 apoptosis effector related to PMP22)
- STC2 (stanniocalcin 2)
- SPARCL1 (SPARC like 1)
- PCCA (propionyl-CoA carboxylase subunit alpha)
- REG1A (regenerating family member 1 alpha)
- CRISP3 (cysteine rich secretory protein 3)
- NEBL (nebulette)
- TMEM176B (transmembrane protein 176B)
- NPC2 (NPC intracellular cholesterol transporter 2)
- HERC5 (HECT and RLD domain containing E3 ubiquitin protein ligase 5)
- GPX3 (glutathione peroxidase 3)
- LILRB2 (leukocyte immunoglobulin like receptor B2)
- TSPAN7 (tetraspanin 7)
- TCF7L2 (transcription factor 7 like 2)
- SCG2 (secretogranin II)
- AGR2 (anterior gradient 2, protein disulphide isomerase family member)
- LOX (lysyl oxidase)
- PHYH (phytanoyl-CoA 2-hydroxylase)
- STC1 (stanniocalcin 1)
- ALDH1A1 (aldehyde dehydrogenase 1 family member A1)
- TMEM176A (transmembrane protein 176A)
- MXI1 (MAX interactor 1, dimerization protein)
- FRY (FRY microtubule binding protein)
- UPF3A (UPF3A regulator of nonsense mediated mRNA decay)
- SERINC5 (serine incorporator 5)
- CD36 (CD36 molecule (CD36 blood group))
- TXNL4B (thioredoxin like 4B)
- CHI3L1 (chitinase 3 like 1)
- FYB1 (FYN binding protein 1)
- ECM2 (extracellular matrix protein 2)
- MIR22HG (MIR22 host gene)
- GAB2 (GRB2 associated binding protein 2)
- FCGR1BP (Fc gamma receptor Ib, pseudogene)
- XAF1 (XIAP associated factor 1)
- MAPKAPK3 (MAPK activated protein kinase 3)
- ACKR1 (atypical chemokine receptor 1 (Duffy blood group))
- STEAP1 (STEAP family member 1)
- EPB41L3 (erythrocyte membrane protein band 4.1 like 3)
- ADD3 (adducin 3)
- AQP1 (aquaporin 1 (Colton blood group))
- GUCY1A1 (guanylate cyclase 1 soluble subunit alpha 1)
- ENPP2 (ectonucleotide pyrophosphatase/phosphodiesterase 2)
- SERPING1 (serpin family G member 1)
- SLC2A3 (solute carrier family 2 member 3)
- GUCY1B1 (guanylate cyclase 1 soluble subunit beta 1)
- PDK4 (pyruvate dehydrogenase kinase 4)
- PIH1D1 (PIH1 domain containing 1)
- NR3C1 (nuclear receptor subfamily 3 group C member 1)
- RSAD2 (radical S-adenosyl methionine domain containing 2)
- C1R (complement C1r)
- EGR1 (early growth response 1)
- FXYD2 (FXYD domain containing ion transport regulator 2)
- F13A1 (coagulation factor XIII A chain)
- SELL (selectin L)
- CFD (complement factor D)
- FOSB (FosB proto-oncogene, AP-1 transcription factor subunit)
- HLA-DPA1 (major histocompatibility complex, class II, DP alpha 1)
- AKR1C3 (aldo-keto reductase family 1 member C3)
- COL4A3 (collagen type IV alpha 3 chain)
- DUSP1 (dual specificity phosphatase 1)
- ELF1 (E74 like ETS transcription factor 1)
- HSPB8 (heat shock protein family B (small) member 8)
- C1QTNF3 (C1q and TNF related 3)
- PDLIM3 (PDZ and LIM domain 3)
- TPSAB1 (tryptase alpha/beta 1)
- TRA2A (transformer 2 alpha homolog)
- SLC17A3 (solute carrier family 17 member 3)
- FGFR3 (fibroblast growth factor receptor 3)
- CTSO (cathepsin O)
- ZMYM2 (zinc finger MYM-type containing 2)
- ASAH1 (N-acylsphingosine amidohydrolase 1)
- ROBO1 (roundabout guidance receptor 1)
- PCOLCE2 (procollagen C-endopeptidase enhancer 2)
- SLC7A8 (solute carrier family 7 member 8)
- SPINT2 (serine peptidase inhibitor, Kunitz type 2)
- DDHD2 (DDHD domain containing 2)
- RAB11FIP1 (RAB11 family interacting protein 1)
- OLFM4 (olfactomedin 4)
- LPAR2 (lysophosphatidic acid receptor 2)
- GATM (glycine amidinotransferase)
- ANKRD10 (ankyrin repeat domain 10)
- USP7 (ubiquitin specific peptidase 7)
- CNR1 (cannabinoid receptor 1)
- REG3A (regenerating family member 3 alpha)
- PAN2 (poly(A) specific ribonuclease subunit PAN2)
- PLPP1 (phospholipid phosphatase 1)

Down-regulated or lower (70):
- ABCF3 (ATP binding cassette subfamily F member 3)
- ACSL3 (acyl-CoA synthetase long chain family member 3)
- ATMIN (ATM interactor)
- ATP1B1 (ATPase Na+/K+ transporting subunit beta 1)
- BPIFA1 (BPI fold containing family A member 1)
- CA12 (carbonic anhydrase 12)
- CACYBP (calcyclin binding protein)
- CCNB2 (cyclin B2)
- CDC20 (cell division cycle 20)
- CLTC (clathrin heavy chain)
- CXCL14 (C-X-C motif chemokine ligand 14)
- DLK1 (delta like non-canonical Notch ligand 1)
- EEF1D (eukaryotic translation elongation factor 1 delta)
- EZH2 (enhancer of zeste 2 polycomb repressive complex 2 subunit)
- FBXO28 (F-box protein 28)
- FGFR2 (fibroblast growth factor receptor 2)
- FZD10 (frizzled class receptor 10)
- G3BP1 (G3BP stress granule assembly factor 1)
- GUSBP11 (GUSB pseudogene 11)
- HEATR1 (HEAT repeat containing 1)
- HERPUD1 (homocysteine inducible ER protein with ubiquitin like domain 1)
- HSPA8 (heat shock protein family A (Hsp70) member 8)
- IGHM (immunoglobulin heavy constant mu)
- IGL (immunoglobulin lambda locus)
- IGLL3P (immunoglobulin lambda like polypeptide 3, pseudogene)
- IGLV2-23 (immunoglobulin lambda variable 2-23)
- IMP3 (IMP U3 small nucleolar ribonucleoprotein 3)
- JCHAIN (joining chain of multimeric IgA and IgM)
- KCTD12 (potassium channel tetramerization domain containing 12)
- KRT10 (keratin 10)
- KRT14 (keratin 14)
- KRT15 (keratin 15)
- KRT17 (keratin 17)
- KRT23 (keratin 23)
- LIMCH1 (LIM and calponin homology domains 1)
- LITAF (lipopolysaccharide induced TNF factor)
- MARCKS (myristoylated alanine rich protein kinase C substrate)
- MKKS (MKKS centrosomal shuttling protein)
- MREG (melanoregulin)
- MRPL12 (mitochondrial ribosomal protein L12)
- MTSS1 (MTSS I-BAR domain containing 1)
- NES (nestin)
- NVL (nuclear VCP like)
- PCLAF (PCNA clamp associated factor)
- PCNA (proliferating cell nuclear antigen)
- PIK3R1 (phosphoinositide-3-kinase regulatory subunit 1)
- POLE2 (DNA polymerase epsilon 2, accessory subunit)
- PSD3 (pleckstrin and Sec7 domain containing 3)
- PSMG1 (proteasome assembly chaperone 1)
- PTPRE (protein tyrosine phosphatase receptor type E)
- RAB29 (RAB29, member RAS oncogene family)
- RAE1 (ribonucleic acid export 1)
- RASSF2 (Ras association domain family member 2)
- RFTN1 (raftlin, lipid raft linker 1)
- RGS2 (regulator of G protein signaling 2)
- RRBP1 (ribosome binding protein 1)
- S100A7 (S100 calcium binding protein A7)
- SCGB2A2 (secretoglobin family 2A member 2)
- SEPTIN9 (septin 9)
- SLC16A3 (solute carrier family 16 member 3)
- SNX7 (sorting nexin 7)
- STIP1 (stress induced phosphoprotein 1)
- TGFBR3 (transforming growth factor beta receptor 3)
- TMEM45A (transmembrane protein 45A)
- TMEM97 (transmembrane protein 97)
- TRAPPC3 (trafficking protein particle complex subunit 3)
- TXLNA (taxilin alpha)
- XBP1 (X-box binding protein 1)
- XIST (X inactive specific transcript)
- ZIC1 (Zic family zinc finger 1)
